CPC019 VCAP 6H-BRD-K00627859-10.0
Homo sapiens, Enrichr library LINCS L1000 Chem Pert

Set type: genes differentially expressed after treatment with a drug or compound
Resource: https://clue.io/

Up-regulated or higher (36):
ABCC3, ABCE1, ACADL, ACSL1, ACTL7A, ADSL, AGPAT4, ANXA2P1, AP1S2, AQP1, ARHGAP35, ASAP3, BNC2, BTD, C14orf93, CCDC144A, CCR3, CCT8, CD8B, CDO1, COQ8A, CPNE6, CRIM1, CRY2, DAG1,
DENR, DNAH3, FERMT2, FPR2, HFE, NRSN2, NRTN, PLS1, PPP2R5D, TPI1, USP22

Down-regulated or lower (28):
KRT31 DBI ASGR1 MYL9 NUP133 REEP4 DMAC2L NCAPD2 POLR1HASP ZNF84 CSPP1 SPATA6 RFX5 OXCT1 LPGAT1 HUS1 ZZEF1 CTNND1 SMNDC1 CTTN MBD3 ZNF10 DPF2 DAXX ZP2
SESN1 DDX4 ZNF93
